# BRD-K40862705

Organism: Homo sapiens
Source: Harmonizome dataset LINCS L1000 CMAP Chemical Perturbation Consensus Signatures
Set type: small molecule perturbation
Association: gene-small molecule associations by differential expression of gene following small molecule perturbation
Measurement: gene expression by L1000 assay

Increased expression (217):
AGL, ZNF395, PSMD5, ZMYM2, ATP5ME, TSC22D2, PCGF3, LDB2, PTPRN, RNF44, HIC2, PTPRD, MTMR9, RPRD2, VIP, GATA6, FRAT2, ENTREP2, DYSF, LILRA2, CHN2, FAM193A, TNFRSF17, ADGRE3, RNF128,
UTF1, IL17RA, CTRL, C10orf95, GMEB1, MAN2A2, SNX27, L1TD1, P2RX1, KBTBD11, MYOM2, MKNK2, DUSP7, PRDX2, ADGRL2, PRDM14, PPP2R2A, SLC18A1, EGR1, ADGRE2, UGT2A3, MPHOSPH8, IFFO1, SPINK2, PGF,
TZMP1, AUNIP, KAT6B, DUSP22, EFNB2, SEC61G, FBXL14, SPARC, DPPA4, CACTIN, RUSC2, CYRIA, TNFAIP6, STAP2, SLC35D1, HS3ST3A1, MAST2, ZBTB7A, RNF122, CTRC, RAB21, PGBD5, CEP43, MGAT4C, CLPX,
SCAI, USP2, LZTR1, SVIL, SQOR, PAIP2B, UBE2D2, KCNA3, ERP44, PPP1R10, FAIM, LHPP, ADGRB3, ZZEF1, HEPH, YARS2, BRD1, LIMK2, TMEM151B, PRDM1, ASPN, TAP2, GALNT6, VPREB1, MFHAS1,
BRCA2, SLC12A6, ZBTB7C, GPR22, PWWP3A, FNBP1, VPS13A, TNRC6B, WBP11, CBLL1, TTBK2, AOAH, AQR, ARFGEF1, ERBB4, NYX, ZW10, NUDT11, GRPEL1, ZFAND5, EP300, NLRP3, NANOG, RECQL, ZFAND3,
CNOT2, STK38L, ADAMTS5, CA4, PRUNE2, OLAH, JUP, BPTF, GOLPH3L, TSPAN2, ABCC5, BBOX1, CENPBD2P, HYOU1, ATP11B, CUL3, LILRB2, TMEM94, KCNMB2, PTGER4, CBX7, VAMP1, FXN, EFR3A, KRAS,
FANCI, CYP27B1, FAM174C, MRTFA, GNL3L, SLC3A1, MAP2K4, PCBP3, MVB12B, RYR3, NR1H2, CHRM3, SNX7, FCN1, TXK, CSDC2, SLC12A2, PRG2, CRHBP, METTL2B, TOP1, ABCC9, UBE2G1, NDUFS7, OR3A1,
FOXJ2, CAPN9, RABGAP1L, GAREM1, IDS, MOGAT2, SIRPB1, USP32P2, SEPTIN6, PADI4, FABP2, REEP4, PER2, GFI1B, CELA3B, QPCTL, SMG1, WASL, KLF7, CLINT1, OAS2, ARHGEF38, PITPNC1, AJAP1, LSP1,
ATP5F1D, PIGG, TUT7, XPNPEP2, PPP4R3B, URB2, ISCA1, EPS15L1, TIAM2, UBTD1, NAP1L3, SLC25A38, SMTN, SKP2, FPR2, TMEM11, KCNJ8

Decreased expression (227):
ARNT2, FAT1, SNX13, FUT2, HLA-DRB6, IKBKB, GPD2, HLA-DMA, SAV1, PLA1A, MET, AKT1, MDK, HTATIP2, HBB, GGA2, MAN2B1, PTPRF, ULBP1, RNASE1, SEMA4F, H2AC13, LAMA1, CD151, CTNS,
COASY, ABCA3, F13A1, SEC24B, ZDHHC4, DLX6, FN3KRP, PCGF2, VAMP8, ALOX5AP, NAPG, FTL, TCIRG1, AQP6, TYR, FCGBP, HS3ST1, TPD52L1, C1QA, RRAGB, BIRC3, HLA-DPA1, WFDC2, CRTAP, SGK2,
ZC2HC1C, ZBED5, PSMB1, WNT16, LCMT1, HLA-DMB, DCPS, BMPR1B, PRKAA2, GCNT3, KAT8, DENND2B, EFNB3, NAA11, H2AC14, KIF5C, SMARCA5, MLANA, MRTFB, NAV2, TMEM9B, SCAMP3, CTSB, NEDD4L, DMBT1,
USP39, C4BPA, AGMAT, HLA-DQB2, QSER1, GPR143, C1QB, CR2, PMP2, IRAK4, TM7SF2, AZGP1, RAN, POT1, VSIG4, ATP6V1F, RNASE6, CD226, PIR, HAMP, TBC1D16, ECH1, RAE1, MCOLN3, MAGED2,
KAZALD1, TSPO, STXBP1, C3, CLASP2, F12, UBA6, ANKRD26, ITIH3, RANBP17, TLX1, MLH1, EFEMP1, ITGB2, LAPTM4B, ARHGAP12, MYO6, COL4A3, NIPSNAP1, ADK, DOCK1, ERCC8, LARP7, FRMD4A, SYT17,
RAB13, MOCOS, GMFB, HOXB2, PSMD13, CIB2, TRAF3, NXF2, TRDMT1, UXT, SCGB1A1, GTF2H4, NTRK2, NAP1L4, ETFB, DCTPP1, GHRH, PDCD6, PRKD3, MAGI2, F3, PPIH, TRAK2, DNMT1, DLG5,
CLK2, STARD7, FGD1, L3MBTL1, KLHL1, SLC5A7, RAMP3, LTF, FGF5, KLHL12, SLC67A1, ARPC1B, XPO6, MAP3K6, TSPAN3, AQP5, GFAP, DDX52, RHBG, GOLGA2P5, RTCA, TBL2, KCNA4, MLPH, LYZ,
GABRE, SERPINA3, STX4, CD209, GAGE1, METTL9, ZNF280B, MPL, ATP6V0A4, AMELY, MBD5, RHCG, LMF1, ARHGAP45, BBOF1, GRIA2, METTL18, PSMA1, CHST3, CCT5, CACNG5, DUOX1, FGG, MARCHF1, HP,
INPP1, TOX3, ASAP3, ATP6V0E1, TPP1, MS4A5, MS4A6A, MUC1, DZANK1, SSRP1, OMG, QRSL1, CD1A, PYGL, APOH, POLDIP2, SLC25A20, LYRM1, PROS1, PIP4K2B, ZNF334, WIF1, FCER2, DLX5, CYP2E1,
ARFIP1, RSAD1
